Changes In DNA Methylation In Parietal Lobe Region Of HD Vs Control GSE72778
Mus musculus, Enrichr library HDSigDB Mouse 2021

Study: GSE72778
Set type: gene signatures collected for Huntington's disease research
Resource: https://www.hdinhd.org/

Genes (170):
Adck2, Adgrl3, Aig1, Ak9, Alkbh7, Apaf1, Arpp19, Art5, Asap1, Astn1, Atad2, Atf7ip, B3gnt3, Baalc, Baz2b, Blcap, Bloc1s4, Brms1, C1ql1, Casp9, Cbx5, Ccdc181, Cd80, Cd99l2, Cdca2,
Cdsn, Chn2, Clptm1, Clybl, Cntnap2, Ctnna2, Ddo, Ddx3x, Ddx3y, Dgkz, Dio2, Dkkl1, Dll1, Dnajc17, Dnajc8, Dpysl4, Dync1i2, Ebf3, Efnb3, Emp3, Esyt2, Fabp3, Fam216a, Fancl, Farp1,
Fermt2, Fig4, Fmc1, Fxyd6, Fxyd7, Fzd10, G6pc3, Gcat, Gins1, Gnao1, Gpn3, Gpr108, Greb1, H2ac22, H2ac4, H3c13, Hnrnpa1, Hoxa4, Hpcal1, Hs6st2, Htt, Huwe1, Hyi, Ier3, Igf2,
Ikbip, Impdh1, Ireb2, Jakmip3, Jmjd1c, Kctd5, Kctd9, Krt82, L3hypdh, Ldoc1, Lingo3, Lrp2, Lrrc28, Lsm5, Map2k1, Mapt, Meiob, Mir423, Mir488, Mphosph6, Mrpl3, Ncor2, Nfic, Nmnat3, Nop58,
Nphp4, Npy, Npy1r, Nsrp1, Oca2, Ovol1, Padi2, Pcdhb17, Pdha1, Pdha2, Per3, Pgrmc1, Ppp2r3a, Prdm9, Prr14l, Psd4, Ptprn, Ptprn2, Pus7, Rabggtb, Ranbp2, Rev3l, Rftn1, Rin1, Rnf39,
Rpl14, Rpl32, Sack1b, Scgn, Sec11a, Sfrp5, Slc25a44, Slc25a5, Slc8a1, Sln, Snd1, Snrnp40, Sox18, Spatc1, Spatc1l, Spats2l, Strn, Syce3, Syngap1, Taf7l2, Tdrkh, Tead2, Tomm20, Trim45, Triobp,
Tsen15, Tspyl5, Ttc23, Txlng, Uba1, Ubtd1, Uqcc2, Usp27x, Vav2, Wdr90, Wnt6, Xk, Xrcc2, Yap1, Ybx2, Zc3h18, Zcchc7, Zic5, Zmpste24, Znhit2
